# Lopinavir

Organism: Homo sapiens
Source: Enrichr library LINCS L1000 Chem Pert Consensus Sigs
Set type: genes differentially expressed after treatment with a drug or compound
Resource: https://maayanlab.cloud/sigcom-lincs/#/Download

Up-regulated or higher (241):
ABCG2, ADAMTS5, AKAP1, AKAP12, AKR1A1, AKR1B10, ALDH18A1, ALDH9A1, ALDOB, ALG5, ALOX5AP, ANXA5, APEX1, ASNS, ASPH, ATF4, ATG3, AZU1, BCAT1, BCLAF1, CALML4, CANX, CCP110, CD14, CD53,
CDC45, CDC6, CDCA4, CDK5RAP3, CDR2, CEACAM5, CEACAM6, CFD, CH25H, CHAC1, CLC, COL1A2, COL3A1, COPA, CPD, CREB3L1, CREB3L2, CRYBG3, CSTA, CTSC, CTSG, CXCL12, CYB561, DDIT3, DDIT4,
DDX21, DEFA5, DHRS3, DKC1, DKK1, DLAT, DNAJB9, DPAGT1, DUSP6, EDEM3, EGR1, EIF2S2, EIF4EBP1, EIF5, ELANE, ELOVL6, ENOPH1, ENPEP, ENPP2, ENTPD1, EPB41L3, EXOSC8, F5, FABP6, FAM13A,
FBP1, FCER1G, FKBP11, FKBP14, FNDC3B, FOXF1, GAB2, GABPB1, GALNT3, GALNT6, GATM, GFPT1, GINS4, GMDS, GREM1, GSPT1, GSTA1, HELLS, HERPUD1, HILPDA, HIRA, HK2, HMGA2, HNMT, HOXC6,
HSPA5, HSPA6, HSPA9, IGF1, IGFBP5, INSIG1, INSR, ISL1, ITGA6, JPT2, KDELR3, KHDRBS3, KIF20A, LCP2, LGALS4, LMO4, LOX, LRRC59, LSM5, LYZ, MAB21L2, MAGEA12, MAGEA3, MAGEA6, MAMLD1,
MANF, MAOB, MAPK13, MGP, MID1IP1, MKI67, MLEC, MNDA, MOCOS, MPHOSPH8, MPO, MRPL3, MS4A3, MS4A6A, MTHFD2, MYO5C, NDUFAF4, NES, NME1, NOLC1, NOP56, NUCB2, NUPR1, OLFM4, OLFML3,
OXA1L, P2RY14, P4HB, PAN2, PCK2, PCNA, PCSK5, PDE3B, PFDN2, PGD, PHGDH, PHOX2B, PIK3C2B, PITX1, PITX2, PLAAT3, PMM2, POLE2, POLR3E, POSTN, PRG2, PRIM1, PSAT1, PTGES3, PYCR1,
REG1A, REG3A, RIOX2, RNASE2, RNASE3, RNASET2, RPL10, RRS1, RUNX1T1, RXYLT1, S100A12, S100P, SAP30, SCD, SCD5, SCGB2A2, SDF2L1, SEC23B, SEC24D, SEC61B, SEC63, SELENBP1, SEPHS1, SERP1, SERPINA1,
SERPINB4, SFRP1, SH3YL1, SHCBP1, SHMT2, SLC1A4, SLC1A5, SLC24A3, SLC25A6, SLC27A3, SLC2A3, SLC38A2, SLC39A14, SLC7A1, SLC7A11, SLC7A7, SPATS2L, SQLE, SRPRB, SRSF7, SSR1, STC1, STC2, STIMATE, TCN1,
TEX2, TLR4, TMC5, TMEM135, TMEM243, TRAM1, TRIB3, UAP1, UFC1, WDR74, WFS1, XBP1, XPOT, ZBTB35, ZNF423, ZNF652

Down-regulated or lower (246):
CD8A SH3GLB2 ADARB1 PCP4 CCN5 CD81 S100A4 RHOB CKM LAPTM4B OPTN CTSW ZNF274 ID4 PLXNB2 EMP1 EDN1 JUNB TRAPPC6A RIPK4 PFKM MARCKSL1 SPP1 MMP10 TAX1BP3
TARP POLR2L PKM ZIC1 ACTN4 LGALS1 PKP1 KRT7 CADM1 NUAK1 COL4A3 GMPR SEMA3C HTRA1 TNS3 SYNE1 CRYAB TNIP1 PPP1CB KRT17 SYNPO ESR1 PPP1R13B TSPO SPOCK2
SIK1 DLK1 DKK3 ABCC4 YPEL5 OLFM1 HSPB1 CLDN4 CLU GABARAPL2 GJA1 LBH COL18A1 RNF19B SCUBE2 CFB MYL1 FOXO1 FOSB IL7R PARP12 MMP7 TLE2 FNTA KRT5
RHOC TUBB2B TXNRD1 PAX8 GADD45A NRCAM SCG5 LYPD1 PDE9A ID1 TNFAIP1 PRKACB APOBEC3G STK26 GNAL FAM107A FXYD3 SNX6 TSC22D1 ID3 CCNG2 CD59 DHRS2 QPCT COL2A1
CAPNS1 ZNF185 PDGFC PLD3 BAMBI P3H2 HSPB8 TCEAL1 MET OBSL1 SGCE PCSK1N GPNMB UCHL1 TACSTD2 ATF3 LEPR IPO13 NENF CCL5 GPX3 FKBP1B SH3BGRL3 SMAD7 SDCBP
BCAM MLF1 ANGPT1 S100A2 SWAP70 ENO3 LPL STK17A RBP1 TIPARP RAB11FIP1 COQ8A EIF5A LYPD3 ANKRD28 SSH1 NRIP3 GABARAPL1 SELENOW BEX4 SIRT3 HDAC9 TCEAL4 PRAME PSD3
MICAL2 CYTL1 APOBEC3B TSPYL5 BEX3 FGFR3 RASGRP1 ANXA4 CDKN1A LCN2 ABCC5 SMAD3 LRRC15 ZSCAN18 ITGAV TMEM158 TRIB2 COCH SH3TC1 KRT19 PLS3 BTBD2 IL32 PKIG WWTR1
KLF5 PERP GPR137B APLP2 ADAM28 CYBA TGFB1 CTSD TNNC1 EPHA4 COL4A5 TES LIMS1 SAT1 TNNT1 PPBP CD52 TAPBP PPM1B SNCA CYFIP2 NBL1 KLF6 CAPZA2 TM4SF1
LSP1 BCL3 MMP9 CLDN3 TXNIP MN1 NAP1L4 PDLIM7 PTPRC PRKD3 IFI6 CYP1B1 BTG2 ADGRG2 CTSK GSTM3 RAB5B LAMB3 MFAP3L MSMB HOPX LY75 BSG PRKAR2B CA11
TFPI2 PEG10 MXRA7 CD151 TCIM EMID1 MOAP1 CD9 JUP SPINK2 CDK19 LEF1 GAS1 JAK1 KRT13 KRT14 VAV3 LDOC1 TNNI2 TPM1 TUBA1A
